Set: Acetaminophen-972 mg/kg in Corn Oil-Rat-Liver-3d
Species: Rattus norvegicus
Database: Enrichr library DrugMatrix
Set type: genes differentially expressed in rat or human cells and tissues after a compound
Resource: https://ntp.niehs.nih.gov/drugmatrix/

Up-regulated or higher (300):
Rpl10, Gars1, Tmem41a, Dync1i2, Clu, Rps15, G6pc1, Mgmt, Guk1, Gpnmb, Anp32e, Rab5if, Dnajc9, Rps8, Gstp1, Eif2s1, Tmem205, Tmed9, Abcc3, Psat1, Rpl39, Exosc5, Tcp1, Ppcs, Swi5,
Haus4, Pcsk6, Tmem150a, Ninj1, Fam162a, Ybx3, Ip6k1, Ctsf, Rpl12, Slc22a1, Reep6, Ifrd1, Osbpl9, Vegfa, Slc48a1, C17h6orf62-ps1, Macrod1, Mrps12, Uba2, Perp, Acads, Apoe, Hmgcr, Selenow, Hspa4,
Id2, Pccb, Kmt5a, Cfl1, Isyna1, Rbbp7, Pck1, Glyatl2, Eef2, Snw1, Rbis, Atp6ap2, Gclm, Sf3b2, Pacc1, Pklr, Bnip3l, Cmtr1, Stmn1, Uqcrc2, Vdac3, Kank1, Hrg, Snrpel1, Cpq,
Fth1, Hsd17b2, Kifc1, Hmgcs1, Son, Cdipt, Gbe1, Rnf10, Usp14, Ugp2, Psmd6, Rack1, Sqor, Rpl10a, Rpsa, Mrps35, Ppp2cb, Gstt3, Cp, Slc40a1, Calm3, Ywhah, Gsr, Mrfap1, Mogs,
Marchf6, Ddit4l, Npm1, Tmed7, Usp18, Txn1, Rad23b, Taldo1, Mrpl41, Mpp1, Nomo1, Pdia3, Pitrm1, Cul3, Yars1, Use1, Mrps7, Atp5f1c, Trappc1, Wdr1, Tmem147, Furin, Ankrd13c, Hmgn1, Retsat,
Zfand6, Sephs2, Osgin1, RT1-Da, Rab29, Fgf2, Aox1, Gsta2, Ubqln1, Vrk3, Nob1, Creg1, Nfib, Selenbp1, Prdx4, Serpina3c, Cd74, C1qbp, Ltap1, Gspt1, Tbce, Ugdh, Cstb, Ubl3, Psme2,
UGT1A6, Akr1d1, Tacr1, Cox7a2l, Rps19, Gpx2, Itih4, C1qc, Gmfg, Pnpla2, Cldn3, Adh1c, Fbxo9, Cisd1, Plpp2, Gclc, Tmpo, Cdk1, Hprt1, Plbd2, Hibadh, Cdkn2c, Srrm2, Enc1, Tyrobp,
Vdac2, Dnpep, Pold4, Ftcd, Phlda3, Mfn2, Cyp51, Timm8a1, Apoa5, Chst10, Atp5f1a, Spc24, Hspe1, Lgals8, Cops4, Cyp3a18, Gpat4, Eef1b2, Pon1, Rnf128, Nipsnap3a, Rab6a, Ndufa3, Nqo1, Sts,
Cnn3, Kcna2, RGD1564906, Gnb1, Akr7a3, Asns, Immt, Tsku, Rps11, Pgam1, Rbpms2, Herpud1, Usp5, L3mbtl2, Acsl4, Hmga2, Abcb11, Cdv3l1, Memo1, Eif5b-ps1, Pon2, Fam98a, Bri3, Clta, Kdelr1,
Psmc1, Rps3a, Auh, C3, Stbd1, Hsd3b7, Emc3, Cdkn3, Btf3, Fndc3a, Napa, Larp4b, Cyp2e1, Ei24, Eif2s2, Rnf130, Slc22a18, Msmo1, Ptgr1, Mif, Tsen34, Srxn1, Slc25a10, Nop53, Gstm1,
Cxxc5, Abcf2, Echs1, Rrm1, Slc3a2, Tubb4b, Cpt1a, Cyp2a2, G0s2, Atp5f1d, Pigr, Selenof, Pgrmc1, Rpl23, Abcb6, Tubb5, Rps6, Rpl29, Acy1, Ube2b, Gc, Amfr, Sdcbp, Oas1k, Pbld1,
Ugt2b15, Nop9, LOC685548, Akr1a1, Diaph1, Dctpp1, Lamtor2, Hp, Pabir1, Gch1, Acaa1b, Cavin3, Tmem183a, Aldh3a2, Ephx1, Hspa8, HSD3B, Serpina3n, Acsm2, Serpina3m, Ibsp, RGD1563521, Washc3, Aldh6a1, Pcbp1

Down-regulated or lower (300):
Haao, Rpl6, C5h1orf210, Txnip, Atosa, Ssr3, Mtch2, Rps17, Cd302, Rab11a, CES5, Polg2, Prodh2, Lypla1, Sult2a1, Dgat2, Dhtkd1, Abi1, Tfrc, Serpina10, Akr1c14, Spcs3, Apoc1, Lamp2, Ldha,
Acox2, Scp2, Suclg1, Mrpl15, Acsl1, Pxmp2, Rpl35a, Ephx2, Plpp3, Pmvk, Il33, Sub1, Gldc, RGD1565157, Mgat4b, Cdo1, Mrps5, LOC302085, Adtrp, Echdc2, Ceacam1, Maob, Tpt1, Dusp11, Fads1,
Lipc, Plaat3, Gamt, Prdx1, Grpel1, Agxt2, Timm10, Fcna, Anp32a, Tram1, Wfdc2, Atp5mc3, Baat, Manf, Slc10a1, Hsd17b6, Cdc42, Fmo1, Lrp1, Slc22a7, Tst, Adipor2, Igfbp3, Pyroxd2, Orm1,
Erp29, Ccl6, Sc5d, Bet1, Tmem256, Prlr, Insig2, Ldhal1, RGD1309362, Sdc2, Pecr, Nedd8, Iah1, Mat1a, Fabp1, Gnmt, Acox1, Serf2, Ppif, Prelid1, Serping1, Dnajc3, C9, Cpb2, Nfe2l2,
Cyp2c11, Araf, Vtn, Acta2, Srd5a1, Ndufb10, Rbp1, Bcap31, Clpx, Fads2, Cideb, Ppp1r3c, Rhot1, Ghdc, Nme3, Plbd1, Hebp1, Tent2, Apcs, Tmed2, Ndst2, Slco1a1, Sigmar1, Mdh2, Pxmp4,
Psmb3, Cth, Vps51, Acat1, Cyp2c22, Ethe1, Kmt2b, Hspa5, Nlgn2, Rnf8, Azgp1, Samm50, Kynu, Sar1b, Cpn1, Ca3, Asgr1, Cyp3a23-3a1, Tln2, Bkgd, Znrf1, Sod1, Gck, Glod5, Acly,
Sdf2l1, Rpl32, C4bpa, Amacr, Alb, Smpd1, Nsdhl, Atp5mf, Ndufs7, F10, Itih3, Dcxr, Snrnp25, Dnase1l3, Acadvl, Pgap6, Grhpr, Cd1d1, Cd14, Mcee, Atp5pb, Acadl, Stac3, Snx24, Otc,
Tmed10, Eif4e2, Mgst1, Stat3, Tmem176a, Prph, Adi1, Sult1e1, Upb1, Shmt2, Pnp, Uox, Tnfrsf9, Mbl1, H1f0, Ang, Cept1, Gckr, Sult1a1, Oxa1l, Spp2, Ttn, Gda, Rab38, Cycs,
Asic3, Eln, Lias, Alas2, Prodh1, Khk, Lman1, Lamtor1, Pemt, Creld2, Pgk1, Cyp2c6, Serpind1, Cxcl12, Nipsnap1, Comt, Pttg1ip, Slc6a13, Pdia4, Apoa1, Plg, RGD1561181, Lsr, Tsc22d1, Rarres2,
Luc7l2, Rnls, Cmpk1, Fah, Acp2, Ndufs2, Cyp17a1, Usp7, P4hb, Bach1, Fabp7, Etfb, Fh, Ctsc, Dpagt1, Gchfr, Dio1, Nrep, Pdk4, Abca8a, Slc34a2, Pgrmc2, Copz1, Icam1, Crot,
Psmg1, Pfkfb1, Fos, Asgr2, Dhrs1, Papss2, C13h1orf115, Ddc, Tm4sf4, C4bpb, Selenop, Slc2a2, Sdhb, Tspan12, Ndufa5, Rcbtb2, Ndufb8, Proc, Urah, Mtarc1, Dao, Apoa2, Tmem97, Dpyd, Ppdpf,
Ehhadh, Tbca, Slc25a25, Nr1h4, Fgb, Mrpl52, Csrp1, Abat, Ndufb11, Alad, RGD1565889, Sparc, Acadm, SULT1C1, Cyp1a2, Zfp36l1, Bckdhb, Uqcrh, Rida, Avpr1a, Abhd14b, Nt5e, Rraga, Serpina11, Vps29
